# BRD-K97332312

Organism: Homo sapiens
Source: Harmonizome dataset LINCS L1000 CMAP Chemical Perturbation Consensus Signatures
Set type: small molecule perturbation
Association: gene-small molecule associations by differential expression of gene following small molecule perturbation
Measurement: gene expression by L1000 assay

Increased expression (240):
SCNM1, GYS1, MYBL2, ZNF335, FANCA, IRAG2, MAP1A, CLK3, ATP2B3, PRTN3, CDKN1A, PSMC4, WAS, CD74, TBC1D13, PRCC, GRK6, CDC25A, BAZ1B, ZNF408, SV2A, CEBPA, AAMDC, APOC2, ZNF16,
GRIK5, TAGLN3, ZNF574, TSC1, TYW1, GNAO1, SIDT1, ILRUN, EIF3K, GID8, SRPRB, RHOG, PINLYP, NKRF, MYOM1, MYH7B, A1CF, ACTL6B, DENND1C, SZRD1, LINC00623, VRK3, STMN2, DDX41, ETFB,
AQP1, SRPK3, CNGB3, HPX, RAPGEFL1, VSNL1, RPL14, ADIPOR2, ZC3H3, FBRS, S100A9, ACOT7, EDA2R, CRYM, TTC39A, SIRT7, SMG5, PKMYT1, CTSG, OLFM1, GRB2, MGAT1, COX6B1, ENTPD6, RAB6B,
RPS28, TM4SF5, AGT, UBE2NL, ART1, LGALS4, SERPINA3, PRAMEF10, USF2, ARG1, MAT1A, LCN2, AUP1, EMC3, ACAP1, ORC1, KCNK10, CSTA, SELENOW, GPI, PIP4K2B, HARS1, MLX, PLA2G4C, KCNN1,
FBXO42, APMAP, RNASE3, FKBP4, NCF4, RNASE2, HOXC8, SURF1, COPE, NSFL1C, SLC29A3, EPX, LIG1, SLC17A9, SSBP3, NADSYN1, CD19, RAB3IL1, ZNF384, GHRHR, TRIM28, MTMR14, FAM53B, XRCC3, FGF17,
HES2, MLEC, AZU1, BCL11A, EAF2, LILRA4, MIER2, LIN37, ARID5A, APOA2, DNM1, LYL1, SHQ1, CCT3, MAPKAPK3, DHRS3, CNN1, KCNS1, NNAT, TG, FAM193B, AP2S1, MKRN2, SUPT5H, VPS33A,
CREB3, WDR41, FOXH1, CD79B, PSMD4, SCUBE3, HSPB1, XKR8, FGFR4, AURKC, GFUS, PRRC2B, ACVR2A, REEP2, MYBPC3, RGS16, PPP6R3, DSCAM, DCXR, EPHA4, ARMCX1, HBS1L, TMEM214, SYP, PEX5,
MILR1, CNN2, TBCC, CAMK2B, WDR62, FAF1, ARPC4, NHERF1, SAA4, HECTD3, ACKR5, ARID3B, SH3GL1, DCTN3, CCNK, UNC119B, NT5DC2, NPLOC4, ATG13, CHI3L1, TNFSF18, DAXX, SIKE1, CFHR2, SLC1A5,
PYY, DSCC1, UBE2Q1, BIN2, RUVBL2, SLC4A1, NCF1C, USP39, ELANE, HDAC6, DDX6, PTCRA, PRKAA2, GP1BA, PPME1, ASGR2, GPATCH1, CSK, ZNF552, SLC12A5, SPRING1, ECHS1, YJU2, ZNF468, FKBPL,
IL1RN, ATP13A2, IRF8, UBE4B, ADH1A, ACVR1B, NFE2L1, CPSF4, GOT1, DEFA4, PRKCD, HSPB8, MUC6, SASH3, UROS

Decreased expression (207):
SENP7, PEX26, HNRNPR, ZNF135, IBTK, LIMCH1, TUSC3, QTRT2, RNF170, LBR, KLF3-AS1, FH, ABCD2, RAB28, OLAH, FJX1, MAGEA12, LGSN, TRIO, MDFIC, ACSM3, KRIT1, MFSD6, ELK4, SLC6A4,
SEMA3A, IGF1R, CDK17, SUCLG2, METRN, KNOP1, TAP2, ATR, PRDM5, CD46, GOLGA6A, MEAK7, FBXW4P1, LAMB1, UQCRC2, DDX46, TCF12, TBL1XR1, NIPSNAP2, MAK, SMAD2, OR1E1, PACSIN3, CCNJL, PWP1,
NDE1, TFPI2, MUC1, UBA3, SPG11, IRS1, GNG10, LIMS1, RPS6KA5, MAGEA3, MAGEC1, BCL2L13, HIF1A, SULT1E1, ADAM9, SPAG16, KRT7, SEPTIN10, RCBTB1, ERAP2, ZNF768, UPK3B, ZNF493, TM4SF1, ZNF814,
HEY2, NDNF, TUBGCP4, NFIB, PHLDA1, DEPDC1B, ABCG1, PIGL, TMEM134, LRIG1, GLI2, PCNP, TMA16, UTRN, CHST2, PIGG, RHOBTB2, TMEM100, EMSY, PLA2G4A, AFDN-DT, GPR171, REV3L, GPR20, ZNF74,
RNF13, MCF2, ARHGAP29, TBX4, RYR3, NEAT1, ETV6, DDX10, PDGFC, CMAS, SKIC3, WWTR1, RAD23B, MAGEA1, NEMF, FHL2, SMIM14, PDE3B, MEX3D, ZC3H7A, NUCKS1, PDE4D, TRMT11, BMPR1A, MTIF2,
S100A6, MOCOS, TTC17, TNFAIP2, ZNF236, PUS7, FOXF2, CDKN2AIP, RAB40A, RASAL2, CCDC47, NPR3, WWOX, CCDC82, ZNF711, OR2F1, DYM, RAB21, XIAP, KIF5B, RNF146, NDUFA6, LONP2, TXNRD3, FAM149B1,
RPGRIP1L, GNG12, DRD2, TAPBPL, GPRC5B, NOAZFP, DENND4C, ST8SIA1, CYP24A1, PLPP2, SLC30A9, DNAJC10, DHRS2, UBE2J1, CCZ1B, NUBPL, IFT81, COX7C, TMEM186, ELK3, TPBG, MRPL24, LALBA, PDE10A, ARFIP1,
MATN2, KCNK1, OPN3, STAG2, CARD10, SETD6, CAPN2, ZMYND11, ZBTB20, PDE9A, GABRA2, PRKAR1A, ZNF12, RORB, GPR88, PCDHGB5, SEMA3C, PLEKHA2, POLE2, LNPEP, POT1, C1orf56, MAP4K5, TTC19, SOX18,
ANTKMT, IRF2, TMOD2, IFT74, AGGF1, ATF1, PI4K2A
